Organism: Mus musculus
Source: Enrichr library TF Perturbations Followed by Expression
Set type: genes differentially expressed after knockdown, knockout, mutation or overexpression of the named gene
Resource: http://www.ncbi.nlm.nih.gov/geo/

Up-regulated or higher (285):
Krt19 Aldh1a2 Lgals3bp Cdh1 C1ql1 Ptk7 Arsi Eps8l2 Smim3 Hlf Slc16a6 Scn4b Kdelr3 Gask1b Nipa2 Nkx6-1 Nfib Pepf Ddn Pip5k1b Hspb1 Tmem38b Ccnb1ip1 Hoxb3 Fxyd3
Fgf3 Ptger3 Lmo1 P4ha2 Fgf17 Stra6 Proser2 Lama1 Rassf10 Myrf Slc39a4 Alox15 Lipt2 F3 St14 Tenm4 Cyp26a1 H19 Neurod6 Tspan4 Lrrc4 Ptgr3 Net1 Chrnb1 Wnt1
Hck Hoxd10 Myo5b Cldn9 Tsen15 Htr3a Bmp6 Epcam Irf4 Bst2 Cilp Arg1 Dsp Prss56 Srgn Tle6 Tuft1 Entpd3 Sv2b Depdc7 Slc6a13 Lamc1 Cth Man2a1 Meox1
Pdgfrl Creb3l2 Krt1 Gpx3 Wif1 F2rl1 Dennd2c Spo11 Dkk1 Cntn6 Pgc Bmp7 Mageb16 Foxq1 Lamb3 Trim25 Mcoln3 Smoc2 Serpinh1 Col9a2 Rab37 Polr1b Npl Dnmt3b Pak3
Helz2 N4bp3 Slit3 Bambi Shb Gprc5c Ajuba Tmem51 Bfsp2 Frmpd1 Chst11 Irgm1 Cyp2s1 Igfbp5 P2ry14 Pkdcc Hspa12b Mia Slc43a3 Spint1 Krt8 Ly96 Grb7 Grhl3 Cdon
Hoxd9 L1td1 Scn11a Dppa4 Adamts15 Nqo1 Eva1a Sstr2 Rbp4 Dusp9 Kcne3 Foxa2 Inhbb Adamts9 Pcsk9 Rnf135 Wdhd1 Acp5 Fmod Cd9 Creb3l1 Parp10 Rbm20 Ctsh Zfp42
Slc28a2 Susd2 Matn2 Agtr1a Macc1 Cdkn2b Nptx2 Csgalnact1 Tmcc3 Tex15 Fgf18 Sp5 Lgals2 Vnn1 Gkn2 Filip1l Ppp1r3b Ap1m2 Ptx3 Foxc2 Ttc39a Dnmt3l Hey2 Nupr1 Fam43a
Elf3 Id3 Rrbp1 Cldn6 Unc5c Krt73 Myh14 Tent5c Tmem132c Anpep Fam117a Rrp15 Capn6 Spint2 Stard8 Col18a1 Cxcl12 Gpc3 Fndc3b Tcfl5 Ripk4 Ldb2 Pla2g12b Eno4 Cckar
Prss8 Isx Heph NEPNP Nrk Lgals9 Afap1l2 Parp12 Fbxo15 Pamr1 Triobp Atp10d Plaat3 Ppfibp2 Slc12a4 Fbln2 Hoxb9 Prss35 Perp Krt7 Calca Pard6b Rflna Plekhb1 Ada
F2 Cited1 Notum Dock9 Sco1 Pm20d1 Bmper Kcne1 Tor4a Crtap Ror2 Islr Tek Lpar3 Ap1s3 Kcnk16 Bag3 Slc38a4 Ms4a10 Bcl11b Prelp Fkbp9 Marveld2 Rhcg Hpgd
Dram1 Pla2g7 Parp9 Nid2 Itgb5 Tinagl1 Olfml3 Igfbp3 Thbd Pcp4 Tfpi Myc Spry1 Cpz Bnc1 Krtap17-1 Snai1 Gkn1 Fzd9 Large2 Ihh Ifi35 Zscan10 Maf Suclg2
Pappa2 Fmo1 Olfml1 Tspan12 Celsr1 Wnt5a Daxx Foxg1 Oaf Hsd11b2

Down-regulated or lower (209):
Mycbpap, Pgm2l1, Ebf1, Csdc2, Gad2, Septin4, Syt4, Nr2e1, Actn2, Gpr61, Paqr4, Crnde, Odad4, Celf6, Pax6, Gm26688, Celf5, Meis2, En2, Pdk4, Tppp3, Lrp4, Skida1, Barhl2, Chrna4,
Eno2, Vit, Rftn2, Vav3, Grm2, Mirlet7d, Cartpt, Dtx4, Fam163a, Zmat4, Asic1, Rtn4rl1, Sst, Dusp26, Dlx1, Gng3, Pax3, Jazf1, Fibcd1, Prdm8, Ndnf, Cyp26b1, Plce1, Cygb, Nxf3,
Pou4f1, Susd5, Smpdl3a, Nkx2-2, Irx4, Tspoap1, Fah, Pnoc, Col3a1, Actc1, Dmrt3, Nrbp2, Rtn4rl2, Smoc1, Mxra7, Kcnh2, Tph1, Mfsd2a, Grm3, Brsk1, Tspan18, Tfap2d, Sfrp2, Tmtc2, Lrrc36,
Wnt7b, Epha10, FAM183BP, Rtbdn, Abca7, Khdrbs2, Tgfbi, Meis1, Moxd1, Itih3, Slc30a3, Onecut1, Npr2, Tox, Gbx2, Sall3, Snap25, Itm2a, Pou3f4, Gria1, Map6, Crhbp, Dmrta1, Fgd5, Sostdc1,
Gsx1, Sema6b, Vstm2l, Col9a1, Wfdc1, Bcl6b, Adgra1, Necab2, Skor1, Pfkp, Zfhx4, Thsd7a, Fmn2, Rnasel, Sp8, Neurog1, Pmfbp1, Isl1, Resp18, Grm4, Cdh8, Man1c1, Tstd1, Runx1t1, Clasrp,
Unc5d, Plch1, Mab21l2, Pls1, Sncg, Tfap2b, Agap2, Ypel4, Drgx, Scg2, Lmo3, Sox21, Gdpd2, Txlnb, Pmp22, Nrn1, Glra1, Lin7a, Pax7, Irx3, Ggt7, Pcyt1b, Adcyap1, Lbx1, Acot1,
Shox2, Jakmip3, Caly, Dmrta2, Cabp1, Stk33, Nefl, Lratd1, Ache, Lamp5, Gria2, Vax2, Lrrc75b, Psd2, Peg10, Nhlh1, Prima1, Ralyl, Ppp1r17, Dlx2, S100a16, Gad1, Tmem130, A2m, Ccno,
Ndst3, Tal1, Tfap2e, Crabp1, Tnni3, Hs3st3a1, Bnc2, Six3, Chgb, Cnpy1, Mab21l1, Snhg11, Foxn4, Kcnc2, Tlx1, Vat1l, Ptf1a, Zic1, Neurod1, Adgrv1, Rspo3, Nefm, DSCR8, Acsf2, Marchf1,
Fezf1, H2bc27, Myh3, Uncx, Slc16a3, Otx1, Adgrg6, Fzd8, Ptprz1

Set: DMRTA2 OE MOUSE GSE25179 CREEDSID GENE 2203
Study: GSE25179
